LJP005 SKBR3 3H-WZ-3105-3.33
Homo sapiens, Enrichr library LINCS L1000 Chem Pert

Set type: genes differentially expressed after treatment with a drug or compound
Resource: https://clue.io/

Up-regulated or higher (62):
BHLHE41, DNTT, IER3, FOSB, MSMB, LTA4H, MALL, KCNK1, MIA, SERPINE2, ADRB2, C1QTNF3, OAT, AKR1C1, IGFBP2, LGALS3BP, CSTA, PRDX3, PAPSS1, CMAHP, LARS1, HSD17B4, LAPTM4B, TM4SF1, LEF1,
CYP27A1, SLC26A2, AEBP1, ADD3, SNX10, RPS4Y1, SATB1, ALDH1A3, TNFSF10, ALCAM, AKR1C3, SEL1L3, HOXB2, APLP2, COL10A1, ARHGDIB, GADD45B, TIMP3, P3H2, CD59, CD52, EGR1, PRDX1, RDH11, COMP,
GPX1, SPINK2, SLC15A2, ABCC4, AKR1C2, FOLR1, DDX3Y, TPD52, FLNA, PLSCR3, EIF1AY, CEACAM1

Down-regulated or lower (86):
- ABL1 (ABL proto-oncogene 1, non-receptor tyrosine kinase)
- APOLD1 (apolipoprotein L domain containing 1)
- ARID4B (AT-rich interaction domain 4B)
- ATXN7 (ataxin 7)
- AURKA (aurora kinase A)
- AUTS2 (activator of transcription and developmental regulator AUTS2)
- BAG3 (BAG cochaperone 3)
- BAG5 (BAG cochaperone 5)
- BAMBI (BMP and activin membrane bound inhibitor)
- BASP1 (brain abundant membrane attached signal protein 1)
- CCND2 (cyclin D2)
- CCNE1 (cyclin E1)
- CCNF (cyclin F)
- CDC25A (cell division cycle 25A)
- CDC5L (cell division cycle 5 like)
- CDCA4 (cell division cycle associated 4)
- CDKN1B (cyclin dependent kinase inhibitor 1B)
- CEBPB (CCAAT enhancer binding protein beta)
- CEBPG (CCAAT enhancer binding protein gamma)
- CHD7 (chromodomain helicase DNA binding protein 7)
- COL15A1 (collagen type XV alpha 1 chain)
- DDIT4 (DNA damage inducible transcript 4)
- DNAJB1 (DnaJ heat shock protein family (Hsp40) member B1)
- ENPP2 (ectonucleotide pyrophosphatase/phosphodiesterase 2)
- F2RL1 (F2R like trypsin receptor 1)
- FASTKD5 (FASTK mitochondrial RNA regulator 5)
- FBXL12 (F-box and leucine rich repeat protein 12)
- FRAT2 (FRAT regulator of Wnt signaling pathway 2)
- FZD5 (frizzled class receptor 5)
- GABPB1 (GA binding protein transcription factor subunit beta 1)
- GSN (gelsolin)
- HEBP2 (heme binding protein 2)
- HERPUD1 (homocysteine inducible ER protein with ubiquitin like domain 1)
- HIC2 (HIC ZBTB transcriptional repressor 2)
- HSPA6 (heat shock protein family A (Hsp70) member 6)
- IER5 (immediate early response 5)
- IL1R2 (interleukin 1 receptor type 2)
- INHBB (inhibin subunit beta B)
- IRS2 (insulin receptor substrate 2)
- ISG20L2 (interferon stimulated exonuclease gene 20 like 2)
- KAT6A (lysine acetyltransferase 6A)
- KDM3A (lysine demethylase 3A)
- LDLR (low density lipoprotein receptor)
- MAPKAPK5 (MAPK activated protein kinase 5)
- MARCKS (myristoylated alanine rich protein kinase C substrate)
- MAT2A (methionine adenosyltransferase 2A)
- MED17 (mediator complex subunit 17)
- MKNK2 (MAPK interacting serine/threonine kinase 2)
- MYC (MYC proto-oncogene, bHLH transcription factor)
- NET1 (neuroepithelial cell transforming 1)
- NFIL3 (nuclear factor, interleukin 3 regulated)
- NGDN (neuroguidin)
- NUP62 (nucleoporin 62)
- PDZRN3 (PDZ domain containing ring finger 3)
- PER2 (period circadian regulator 2)
- PFKFB3 (6-phosphofructo-2-kinase/fructose-2,6-biphosphatase 3)
- PPM1D (protein phosphatase, Mg2+/Mn2+ dependent 1D)
- PRDM2 (PR/SET domain 2)
- PROM1 (prominin 1)
- RBM15 (RNA binding motif protein 15)
- RND3 (Rho family GTPase 3)
- RNF4 (ring finger protein 4)
- RPP38 (ribonuclease P/MRP subunit p38)
- S100P (S100 calcium binding protein P)
- SACS (sacsin molecular chaperone)
- SCAF8 (SR-related CTD associated factor 8)
- SESN1 (sestrin 1)
- SLC6A14 (solute carrier family 6 member 14)
- SMARCA2 (SWI/SNF related BAF chromatin remodeling complex subunit ATPase 2)
- SOCS6 (suppressor of cytokine signaling 6)
- SPRY1 (sprouty RTK signaling antagonist 1)
- STC1 (stanniocalcin 1)
- TBP (TATA-box binding protein)
- TBPL1 (TATA-box binding protein like 1)
- TFF1 (trefoil factor 1)
- TGIF1 (TGFB induced factor homeobox 1)
- TIPARP (TCDD inducible poly(ADP-ribose) polymerase)
- TOB2 (transducer of ERBB2, 2)
- TSC22D2 (TSC22 domain family member 2)
- VEGFA (vascular endothelial growth factor A)
- WAC (WW domain containing adaptor with coiled-coil)
- WDR37 (WD repeat domain 37)
- WEE1 (WEE1 G2 checkpoint kinase)
- XIST (X inactive specific transcript)
- ZNF318 (zinc finger protein 318)
- ZNF331 (zinc finger protein 331)
